Gene set: Enteroid Deleted Hdac1 Hdac2 GSE124146 1
Species: Mus musculus
Database: Enrichr library RNAseq Automatic GEO Signatures Mouse
Study: GSE124146
Set type: genes differentially expressed between conditions of a GEO RNA-seq study

Up-regulated or higher (250):
1700122O11Rik, 2010106E10Rik, Abat, Abr, Ace2, Acot11, Acta1, Adap1, Aen, Afp, Agps, AI467606, Akr1b7, Aldh1l1, Aldh3a2, Alpi, Ankrd40cl, Ano1, Ano6, Apoa1, Arhgef2, Arl5a, Atg13, Atp11a, Barx2,
Bet1, Bpnt1, Brpf3, Bsdc1, Btnl1, Btnl4, Btnl5-ps, Btnl7-ps, C130074G19Rik, C2cd2l, Camk2b, Card6, Carmil1, Casd1, Ccdc32, Cdhr5, Cfi, Cgref1, Chdh, Chp2, Cideb, Clu, Cnnm4, Colgalt1, Coro2a,
Cpe, Ctsa, Ctsz, Cx3cl1, Cyp2b10, Cyp2j6, Cyp3a25, Cyp4f13, Cyp4f16, Daglb, Dgat1, Dgat2, Dolpp1, Edem1, Efnb2, Ehhadh, Eif3j1, Enpep, Ephx2, Fah, Fam114a1, Fcgrt, Fignl2, Gapdh, Gdpd1,
Gdpd5, Galt, Gk, Gm1123, Gm21596, Gmppb, Gsta4, Guca2a, Guca2b, Gucd1, Gvin-ps5, H1f2, H2-Q10, Hagh, Hkdc1, Ifi35, Ifih1, Ifngr1, Igfbp4, Il18, Insl6, Irak4, Irf1, Isoc2a, Itga3,
Itih5, Itpripl2, Kalrn, Kcnk6, Rbp2, Kdm6a, Klc4, Klhdc4, Krabd3, Krt20, Lactb, Lhfpl2, Lpar2, Lrrc75b, Lrrfip2, Lypd8, Lyz1, Maf, Mall, Meis3, Mep1b, Mertk, Mfsd11, Mfsd6l, Misp,
Mocs2, Mogat2, Mpi, Msln, Mtmr4, Mttp, Muc13, Mvp, Mylk, Myo15b, Nedd4l, Nek3, Nid1, Nol4l, Nostrin, Nox1, Npc1, Oas1a, Ogdh, Ogg1, Oplah, Papss2, Parp14, Parp3, Pbxip1,
Pcdhga11, Pdk2, Pdzd2, Ggt1, Pik3r3, Plbd1, Plcg2, Plpbp, Plpp1, Pls1, Pm20d1, Ppp1r36dn, Prkg2, Proz, Prpsap1, Ptdss2, Pxdc1, Rab11fip1, Rdh10, Reep6, Reg3g, Reg4, Rhoc, Cck, Rmdn3,
Rpl26, Rpl3, Rpl34, Rps13, Rps2, Rsph3b, Scamp1, Scamp2, Sec23a, Selenos, Sema6a, Sgms2, Sidt2, Slc16a5, Slc17a5, Slc22a1, Slc23a2, Slc25a24, Slc25a51, Slc26a6, Slc28a2, Slc33a1, Slc35b1, Slc41a2, Slc44a4,
Slc46a3, Slc51a, Slc60a2-ps2, Slc6a8, Slc7a7, Slc7a9, Soat2, Spata2, Sphk1, Spns2, Sprr1a, Spsb1, Stap2, Stk38, Sult2b1, Sult6b2, Syna, Tapbp, Tcim, Thbs1, Tmeff1, Tmem120a, Tmem181a, Tmem79, Tmem82,
Tob1, Tom1l2, Tor3a, Lcp1, Treh, Trp53inp1, Trpm4, Uap1l1, Ubald2, Ubb, Ugt2a3, Unc45a, Unc93b1, Urah, Ush1c, Vcp, Vil1, Wipf1, Wsb2, Xpnpep2, Yipf1, Zfp125, Zfp462, Zfp820, Zg16

Down-regulated or lower (250):
1110059E24Rik, 1810009A15Rik, Abhd17b, Actr1a, Adora2b, Adra2a, Afap1l1, AI837181, AK157302, Aldh18a1, Aldh1a7, Aqp4, Arhgap44, Arl2, Armh3, Atad1, B3gat3, Banf1, Bbip1, Bglap3, Bmp7, Borcs7, Brd10, Bscl2, Bub1b,
Ca8, Cacul1, Carnmt1, Cbx3, Ccdc85b, Ccdc86, Ccna2, Ccnd3, Cd276, Cdc25b, Cdk4, Cep55, Cep72, Cep78, Cers4, Ces2d-ps, Cfl1, Chek1, Chrm3, Ckap2l, Cox8a, Cpsf7, Ctps1, Cuedc1, Cutc,
Cwf19l1, Cym, D030056L22Rik, Dclre1a, Dpf2, Drap1, Dtx4, Dusp4, Eef1b2, Eef1d, Eif1ad, Eif3a, Eif4a2, Engase, Epb42, Epha7, Esrrb, Etv4, Exo1, Fads1, Fads2, Fam171a1, Fam171a2, Fen1, Fibp,
Fkbp2, Fntb, Galnt4, Ganab, Gdf15, Gdpd3, Gga2, Gm10039, Gm13394, Gm14403, Gm14410, Gm15772, GM21967, Gm4631, Gm8797, Gm9843, Greb1, Grk2, Gstp1, Gvin-ps3, Hells, Hmga2, Hnrnpul2, Ide, Ifitm3,
Igfbpl1, Impdh2, Incenp, Ints5, Itpkb, Jak2, Jaml, Kank1, Kat5, Kcnf1, Kdm2a, Kif11, Kif20b, Klc2, Klhl8, Lfng, Lgals12, Lgr5, Lrp5, Lrrc3b, Ltk, Lyrm7, Mark2, Marveld1, Mcm3,
Meis2, Men1, Mgat4b, Minpp1, Mrpl11, Mrpl16, Mrpl43, Mrpl49, Mta2, Myrf, Naa40, Nanos1, Nap1l1, Ndufb8, Ndufs8, Ndufv1, Nfya, Noc3l, Myc, Nolc1, Npm3, Sf1, Nrp1, Nt5c2, Nudt8,
Oard1, Otub1, Pabir1, Patl1, Pcgf6, Pcna-ps2, Pdzd8, Phlpp1, Pik3c2g, Pkdcc, Plaat3, Plcb3, Plod1, Plpp6, Pola2, Pold1, Polr2g, Ppp1ca, Ppp6r3, Pprc1, Praf2, Prdx3, Prpf19, Prrg1, Pten,
Pum3, Pwwp2a, R3hcc1l, Rab1b, Rad9a, Rasd1, Rce1, Rcl1, Rcor2, Rela, Rgcc, Ric1, Rnf145, Rnps1-ps, RP23-281F13.1, Rpl3-ps1, Rpl34-ps1, Rpl4, Rps13-ps1, Rps15a-ps8, Rps2-ps10, Rtn3, Sac3d1, Sart1, Scyl1,
Sdsl, Septin6, Sf3b2, Sgms1, Shoc2, Slc16a12, Slc19a3, Slc50a1, Slc68a1, Slf2, Smad6, Smarca2, Smc3, Smndc1, Sox4, St3gal3, St3gal6, Stip1, Stx3, Sufu, Syce2, Sypl1, Taf5, Taf6l, Tjp2,
Tle6, Tm9sf3, Tmem132a, Tmem134, Tmem258, Tmem267, Tnks2, Trim8, Trmt112, Tut1, Twnk, Ubb-ps, Ube2s, Ubxn1, Uhrf2, Uqcc3, Vcp-rs, Vegfb, Vps51, Wdr74, Zdhhc6, Zfp703, Zfp91, Zfp970, Zkscan17
